CPC014 HA1E 6H-p0030-10.0
Homo sapiens, Enrichr library LINCS L1000 Chem Pert

Set type: genes differentially expressed after treatment with a drug or compound
Resource: https://clue.io/

Up-regulated or higher (44):
HSPH1, EGFR, EPS15, NREP, C19orf53, CENPC, IGHM, GAPDH, GPATCH3, NAV2, TMEM109, DICER1, ZNF586, DYNC1LI2, CORO1A, DVL1, FMR1, KXD1, CALCRL, OTOF, ZWILCH, UBE3B, HSP90B1, PHGDH, GREM1,
ACO2, MBNL1, IL16, ITGB5, DDX19A, PATJ, CYP51A1, INF2, ITM2B, RFC2, CALM1, EML3, PGAM1, OLFML2B, BSPRY, ABCG1, CEP104, MELK, OR10J1

Down-regulated or lower (81):
SSTR3, HEBP1, HEY1, ARRB2, PRKAR1B, ARG2, HLA-DRB6, ZP2, PLXNA1, BCKDK, AP3S2, INPP1, ZNF148, AOX1, PPIL2, GP2, IGF1R, ASMT, HCN2, TOP2A, HOMER2, SLC27A3, HLA-DMA, BHMT2, ABCA5,
GAR1, GRM5, ADAM28, ZNF84, NOP14-AS1, BIRC3, DHRS12, JPT2, CLEC7A, BAX, BBS4, ATP2B1, CACNA1I, PPP1R14B, GTF2E2, NALF2, CD3E, CEP83, RNH1, ARID1A, HEMK1, PSMD9, CALU, PRPF18, REX1BD,
AIMP2, AMIGO2, CBX8, SYK, CCL5, ZNF821, ARFGEF1, FKBP4, FDFT1, RPP38, DAG1, UBE2J1, EIF5A, EHMT1, SH3BP5, SGF29, H4C4, AQP1, CARMIL1, DEPDC1, ATF7IP, KPLCE, BDH2, ATP2C1, ABCA6,
ATP5F1D, ADAMTS7, ARID5B, ZNF839, AKT3, AHNAK
